Organism: Mus musculus
Source: Enrichr library RNAseq Automatic GEO Signatures Mouse
Set type: genes differentially expressed between conditions of a GEO RNA-seq study

Up-regulated or higher (250):
Klf8, Clec4d, Sis, Slc38a6, Mmp10, Defa30, Kitl, Prkg2, Stom, Slc15a3, Ptk6, Itgb3, 5730507C01Rik, Stx16, Wdfy1, St3gal1, Birc3, Prodh, Fcgr3, Nrg1, Slc5a9, Retnlb, Ighv5-6, Exoc6b, Gal3st2b,
Ighv1-22, Il1r1, Prim2, Ano6, Alpk1, Fabp1, Prdx6, Ecm1, Ighv1-9, Rgs1, Hexa, Slc30a4, Igkv1-110, Iglv1, Iglc1, Uhmk1, Mptx2, Pax8, Trpa1, Aldh1a3, Slc38a1, Procr, Rab11fip5, Adamts1, Cdadc1,
Ighv2-5, Col6a4, Ncf1, Hgf, F2rl3, Serpinb5, Prss12, Adamdec1, Dock5, Ighv1-76, Alkal1, Tacr1, Otud3, Defa20, Serpina1e, Snhg16, Inf2, Cndp2, Mt1, Gcg, Ccdc186, Lamb1, Fgfr4, Wsb1, B4galt6,
Plscr1, Clec7a, Nlrp9b, Cxcl14, Tec, Igkv4-72, Slc22a21, Socs3, Zfp937, Kif2a, Bcl2l15, Igkv15-103, Myo7a, Gpx2-ps1, Smoc1, Gpx2, Tmem245, Trim35, Defa37, Fbl-ps2, Defa29, Ahcyl, Tnfaip2, Defa33, Mex3c,
Myc, Lgmn, Igkv4-59, Defa21, Gm11545, Clec4n, Reg3b, Azin1, Gdpd1, Errfi1, Msc, Slc68a1, Rtkn, Ret, Il1rl2, Aoc1, Hps3, Itsn1, Camta2, C6, Ago2, Saa3, Rragd, Pramel52-ps, Unc93a,
Dbndd2, Apaf1, Ighv1-26, Ripk3, Fkbp5, Gan, Srpx2, Tifa, Map3k2, Igkv4-55, Cd38, Myrfl, Scube1, Vcan, Snai1, Ggh, Mpzl3, Msr1, Unc93a2, Dsg3, Cemip, Cyp4f40, Lhfpl2, Mtmr7, Ankrd46,
Mbl2, Ereg, Defa3, Naip6, Maoa, CCL21C, Igkv8-27, Lct, Reg4, Zc3h12d, Pdpn, Ccl24, Eeig2, Pdgfrb, Lama1, Trpm6, Daglb, Defa28, Pgap1, Mapk8ip3, Prss27, Ccn2, Tbx2, Itgam, Slc20a2,
Baiap2l2, Reg3g, Chd2, Il1rl1, Adamts4, Igkv5-48, Abca1, Sos2, Cd53, Tmem181a, Sowaha, Tie1, Ighv5-12, Pdgfra, Pou2af1, Dynap, Defa24, Lama5, Il11, Ighv1-53, Cebpd, Ighv1-34, Gm43064, Has2, Anxa13,
Nfat5, Scin, Lyz1, Tbc1d24, Tmem119, Me3, Enpep, Greb1, Itgax, Mtm1, Gls, Pitx2, Csf2rb, Mmp13, Pappa, Sh3bp2, Tmem181c-ps, Tmem181b-ps, Tmem184c, Tead4, Tmem92, Foxl1, Bcl2a1b, Mmp12, Nek6,
Naip1, Ednrb, Slc13a2, Gm6311, Plau, Ighv1-18, Copg2, Cd33, Spry4, Plscr2, Guca2b, Smim45, Smad4, Il22, Cdx1, Fryl, Stc1, Tcf21, Mgat4c, Rab31, Ccl3, Slco2b1, Slc4a11, Cdk6, Agps

Down-regulated or lower (250):
Glp1r, Appl2, Tlcd3a, Mucl3, Ugt8a, Tff2, Nkx6-2, St8sia6, Asph, Pla2g10, Mkx, Muc5ac, Plet1, Ccpg1, Cpd, Tspan33, Cyp2d10, Tmprss3, Abo, Glb1, Rnf167, Hnmt, Tcf19, Fam114a1, Golm2,
Add2, Wfdc18, Srpra, Gpr180, Ltf, Clu, Cbr3, Pgc, Cnpy2, Fkbp9, Asz1, D630039A03Rik, Acss1, Phlpp1, Tpd52l1, Slc25a10, Chrdl1, Cftr, Mup14, Scnn1g, Ugt2b35, Adgrg1, Galnt12, Rab27b, Pde2a,
Hpn, Ptgr1, Slc44a3, Vill, Plk1, Slc35b2, Pdcd4, Sgsm3, Nxnl2, Tspan13, Rap1gap, Insig1, Aldh1a1, Shisa2, Tspan1, Prss8, Lig3, Id2, Tesc, Nrg4, Pyy, Gkn3, Esrp2, Gna14, Muc6,
Chad, Smim33, Muc4, Galnt7, Slc50a1, Gast, Ptprt, TAZ, Muc20, Erln, Sorbs2, Gm16285, Pycr1, Plcb4, Dnajc10, Aass, Wipi1, Ern2, Aqp5, Bckdk, Eme2, Adam28, Pdzd11, Scd2, Uap1l1,
Rab3d, Aqp1, Fndc3b, Gm15421, Gfpt1, Elapor1, Ank1, Pmm2, Papss1, Gne, Plekhd1, Mpst, Hgfac, Cadm1, Habp2, Dnase1l1, Def6, Padi2, Slc12a2, Cpn1, Adgrv1, Cd44, Alox5ap, Tmem86b, Armcx6,
Shank2, Mup18, Tcea3, 2310057J18Rik, Gm20547, Copz2, Slc12a8, Reep5, Kcne3, Tc2n, Ca8, Themis, Gabrb3, Pakap, Olfm4, Isl1, Mmp23, Slc25a1, 2200002D01Rik, Slc66a3, Sox21, Golm1, Maged1, Cyp3a11, Creb3l4,
Akap19, Foxp2, Fstl4, Gkn1, Ehf, Synm, Ttc39a, Tmem45a, Lrrc26, Clic6, Pllp, Nelfe, Ccl21d, Ugt2b5, Mthfsd, Cxxc4, Armcx3, Eya2, Slc35a1, Col9a3, Ssr4, Eml1, Agr2, Tvp23b, Cdc25b,
Itih2, Plaat3, Babam1, Knstrn, Nqo1, Cblif, Gstm2, Slc52a2, Atp2a3, Tinf2, Aldh1a7, Mthfd2, Mydgf, Coq4, Scnn1a, Tmem63a, Gm12537, Cfi, Tmed3, Dap, Mlph, Col11a2, A4gnt, Spdef, Adra2a,
Muc5b, Wfdc2, Dcxr, Tex15, Erich5, Acsm3, Vsig2, Cmtm8, Slc9a4, Mansc1, Naaladl2, Cd24a, BC064078, Cxcl17, Capn6, Bace2, Foxa1, Mug1, Rgs17, BC048546, Rac2, Galnt5, Bmp10, Enpp5, Gkn2,
Pdia5, Arfip2, F5, Ces2g, Ppic, Tmem214, Arfgef3, Slc16a7, Aldh1l2, Onecut3, Pgm3, Syt7, Cadps2, Hapln4, Sidt1, Tmem213, Creb3l1, Gstm1, Sdk2, Sct, Gm10335, Chrm1, Tff1, Rab27a, Cdkn3

Set: Irradiated Crept Deleted Epithelium GSE143605 1
Study: GSE143605
